Down-regulated Genes In Hippocampus Of N171-82Q Mice GSE107613
Mus musculus, Enrichr library HDSigDB Mouse 2021

Study: GSE107613
Set type: gene signatures collected for Huntington's disease research
Resource: https://www.hdinhd.org/

Genes (14):
Cpne7 Trpc6 Grem1 Neurod6 Htra4 Stxbp6 Wfs1 Jph1 Tafa1 Lct Alox12b Plk5 Dsp Strip2
